Set: Erythromycin-1500 mg/kg in CMC-Rat-Kidney-5d
Species: Rattus norvegicus
Database: Enrichr library DrugMatrix
Set type: genes differentially expressed in rat or human cells and tissues after a compound
Resource: https://ntp.niehs.nih.gov/drugmatrix/

Up-regulated or higher (309):
Abcc4 Abhd14a Acaa1b Acaa2 Acox1 Acsm2 Acss2 Adh1c Adipor2 Adora3 Adprs Akr1b1 Akt2 Anapc2 Anxa1 Anxa5 Apoe Arl8a Atp5mc3 Atp6v0b Atp6v0e2 Atp6v1c1 Baat Banf1 Bcap31
Bdh2 Bloc1s2 Bsg Btf3 Btg2 C18h18orf32 Calm3 Capg Cavin3 Ccdc47 Cdc42 Cdc50a Cdh1 Chd1l Cideb Cisd1 Clcn1 Clp1 Clu Cmbl Cndp1 Cnot8 Cnppd1 Coprs Cops4
Cotl1 Cp Cpeb4 Cpne3 Cpt1a Creg1 Cryab Cryz Csde1 Cstb Ctdsp1 Ctsd Ctsf Ctsl Cubn Cwc27 Cxxc5 Cyp2e1 Dcn Ddc Ddx6 Decr1 Dnpep Dpp7 Dram2
Dus1l Dusp2 Eef1b2 Eif3g Emc3 Epcam Espn Ethe1 Etnk1 Exosc5 Fat1 Fcgrt Fmo1 Folr1 Fos Ftcd Fth1 Fuca1 Galnt2 Gclc Gda Gdi2 Glmp Glod5 Glra3
Glul Glyatl2 Gnb1 Gpnmb Gpx3 Grem1 Grhpr Grn Gsta2 Hadh Hand1 Hao2 Hfe Hipk1 HIST1H4B Hmga2 Hmgn1 Hpn Hprt1 Hrg Hspa8 Id1 Id3 Igfbp3 Igfbp5
Ing4 Inhbe Ipmk Itm2c Ivns1abp Junb Kcna2 Kgd4 Khk Klf4 Klhl42 Lad1 Lamp2 Ldhb Lhpp Lrpap1 Ltap1 Lyplal1 Maf Maf1 Mal2 Manba Marchf6 Mat2b Mecom
Med1 Mgll Mgp Mgst1 Minpp1 Mllt6 Mmp2 Mpp1 Mrpl52 Mrpl53 Mrps12 Mrps25 Mtarc1 Mtarc2 Mtm1 Myh9 Ndfip1 Ndufa3 Nedd4 Nit1 Nme3 Npm1 Nptxr Nudt16l1 Odc1
Oplah Oxa1l Pacc1 Pah Palm2akap2 Papss1 Pbld1 Pcbp1 Pck1 Pcsk7 Pecr Perp Pgap6 Phb2 Plat Plbd2 Plekhb2 Plpbp Plpp2 Plpp3 Pmvk Pnpla2 Polr2i Popdc2 Ppp2r1b
Ppp4r3a Prkra Prodh1 Prodh2 Prpsap2 Psat1 Psma1 Psmd3 Ptcd3 Pttg1ip Rab11a Rab17 Rai14 Rbbp7 Ren Rexo2 Rfk RGD1561181 Rhoc Rnf5 Rnpep Rpl10 Rpl12 Rpl23 Rpl39
Rpl6 Rpp14 Rps11 Rps15 Rps17 Rps19 Rps20 Rps3a Rps6 Rps8 Rtl8a S100a4 S100b Sat2 Scn4a Sec11a Selenop Sephs2 Septin4 Serbp1 Sf3b2 Sft2d1 Slc13a2 Slc17a5 Slc22a1
Slc22a18 Slc22a7 Slc27a2 Slc4a4 Slc6a18 Slc7a9 Slco1a8 Smagp Smtnl2 Snw1 Snx3 Snx33 Snx5 Sostdc1 Spp1 Sptbn1 Srsf5 St3gal6 Stat3 Sypl1 Tacr1 Tbca Thada Thnsl2 Tm9sf2
Tmed2 Tmem147 Tmem252 Tmem50a Tmt1a Tns1 Tpm4 Tpt1 Trappc1 Trim28 Tsc22d4 Tsen34 Tspan3 Tst Txnip Uap1l1 Ube2b Ube2j2 Ugdh UGT1A6 Uhrf2 Upb1 Use1 Uso1 Usp5
Vnn1 Vps25 Wbp2 Wfdc2 Wls Ypel3 Zfp36l1 Zfp36l2 Zfyve21

Down-regulated or lower (291):
Aadat Abca2 Acadl Acadm Acads Acat1 Agxt2 Ahcy Aif1 Aifm1 Ak3 Akr1a1 Akr7a3 Alad Alas2 Aldh6a1 Amfr Anapc5 Ankib1 Ankrd13c Anp32a Ap2m1 Apcs Apoo Arl2bp
Armc10 Atp1b1 Atp5f1a Atp5f1c Atp5mc1 Atp5mf Atp5pb Atp5po Bckdhb Bckdk C1qc Calb1 Calm2 Calml4 Camk2n1 Cand1 Canx Cbs Ccn2 Cd63 Cd74 Cdip1 Cdv3l1 Cela1 Ces1c
Cfl1 Chchd3 Chdh Cib1 Cidea Cisd3 Cltrn Cmtr1 Cnn3 Col6a3 Comt Cops2 Cops6 Cox5a Cox7b Crat Crtap Crym Cs Csad Ctbp1 Ctnnal1 Ctsh Cx3cl1 Cxcl12
Cycs Cyp4a8 Dao Dcxr Defb1 Dhrs1 Dio1 Dmgdh Dnajc15 Dpp4 Dusp7 Echdc1 Echdc2 Echs1 Efr3a Egf Eif4g2 Enpep Ephx1 Ezr Fads1 Fahd2a Fam91a1 Fbln5 Fbp1
Fbxo9 Fh Flna Fmo3 Fxyd2 Gal Gatm Gbe1 Gc Gclm Gfm1 Ggh Glb1 Gldc Glyr1 Gpm6a Gsta3 Gstp1 Gstt3 Gucy1b2 Gyg1 Haao Herpud1 Hsd11b2 Hspa4
Hspe1 Ibsp Idh3g Igsf11 Immt Inmt Ip6k1 Irf7 Ivd Jup Kdelr1 Kifc1 Klc1 Klk1b3 Pnp Krt7 Lactb2 Ldha Ldhal1 Ldhd Lgals3bp LOC100125365 LOC100910973 LOC103690178 LOC302085
LOC690109 Lrp2 Lrpprc Lyz2 Macrod1 Macroh2a1 Man2c1 Mapk8ip1 Mccc1 Mdh1 Mdh2 Me1 Memo1 Mgat3 Micos10 Mpc1 Mpst Mrfap1 Mrpl17 Mrpl27 Mrps16 Msl3 Msrb1 Nat8f3 Ncbp1
Ndrg1 Ndufa10l1 Ndufa5 Ndufb10 Ndufb7 Ndufb8 Ndufs2 Ndufv2 Nedd8 Nek7 Nfe2l2 Ninj1 Nme2 Nnt Nomo1 Nr0b2 Nudt4 Ola1 Osgin1 Pabir1 Pcca Pccb Pcolce Pdia3 Pgam1
Pgcka1 Pgk1 Pitpnb Pklr Pmpca Polr2f Ppfia4 Ppp1r1a Prdx2 Prlr Proc Prph Prxl2b Psmb3 Psme1 Psme2 Ptgds Pyroxd2 Rab29 Rack1 Ran Ranbp1 Rarres2 Rbp1 Rdh16
RGD1564906 Rhcg Rhoa Rnasek Rnf19a Rnls Rpsa RT1-Da S100a1 Samm50 Scnm1 Scp2 Sdcbp Sdf2l1 Sdhb Sec31a Serp1 Slc19a1 Slc22a12 Slc22a2 Slc25a10 Slc25a25 Slc25a3 Slc25a30 Slc39a8
Slc3a1 Slc6a8 Slc7a12 Slco1a1 Smad5 Sod1 Sod2 Son Sparc Spp2 Srrm2 Stmn1 Stx7 Swi5 Tagln2 Taldo1 Tcp1 Tff3 Thap4 Tmem14c Tmem150a Tmem223 Tmem65 Tmlhe Trak1
Tuba1b Tubb4b Txn1 Uck1 Ucp1 Umod Uqcc2 Uqcrc2 Uqcrh Urod Vdac3 Washc3 Wsb2 Xpo7 Xylb Zfp354a
